Gene list: K562 TGX-221 1ΜM 24H
Species: Homo sapiens
Database: Enrichr library Sciplex Drug Perturbation Signatures 2025
Set type: genes differentially expressed after treatment with a drug or compound
Resource: https://jaspar.elixir.no/

Up-regulated or higher (500):
AAK1, ABHD5, ABL1, ACAP2, ACSL3, ACSL4, ACSM3, ACTN4, ACTR2, ADAMTS14, ADGRE5, AFMID, AGO4, AHCYL1, AKR1A1, ALKBH1, ALKBH5, AMMECR1, AMMECR1L, AMOTL1, ANAPC16, ANK3, ANKIB1, ANKMY2, ANKS1A,
ANXA11, APBA2, ARHGAP24, ARHGAP6, ARHGEF6, ARID1A, ARID2, ARID4B, ARIH1, ARL15, ASAP1, ASXL1, ATG10, ATP2B1, ATP6V0E1, ATXN7L1, B3GAT3, BAZ1B, BCAS3, BCAT1, BICD1, BMP2K, BPTF, BRAF, BRIP1,
BST2, BTBD7, BTBD9, CAPZA1, CCDC124, CCDC7, CCDC88A, CCND3, CCNY, CDC123, CDC25A, CDC25C, CDC27, CDC42BPA, CDC45, CDK8, CELF1, CENPB, CENPI, CENPP, CEP170, CEP192, CEP350, CEP57, CES2,
CFLAR, CHCHD3, CHD1L, CHD6, CHD9, CKAP5, CLCN3, CLINT1, CLIP1, CLPTM1, CMC2, CNNM2, CNOT4, CNST, COG5, COG7, COPA, COPB2, COQ4, CPEB4, CPED1, CPNE7, CPPED1, CPQ, CRADD,
CREBBP, CRPPA, CRY1, CSMD1, CSNK1A1, CSPP1, CTBP2, CYTH3, DCHS2, DCUN1D1, DDB1, DDX10, DDX50, DDX6, DENND4C, DENND6A, DHCR7, DIAPH1, DLG5, DNAH8, DNAJC1, DPEP2, DR1, ECT2, EEA1,
EEF2, EEF2K, EGLN3, EHBP1, EIF2B3, EIF2S1, EIF3D, EIF3H, EIF4E, EIF4ENIF1, ELF4, ELMO1, ENSA, EPB41, EPS15L1, ERC1, ERV3-1, ESR1, ETNK1, ETV4, EVI5, FAM120B, FAM133B, FAM171A1, FAM199X,
FASN, FBXL13, FBXL20, FBXL4, FBXL5, FBXO11, FDXR, FHIT, FLNA, FLOT1, FNBP1, FRYL, G3BP1, GALNT10, GALNT2, GATA3, GATAD2B, GFRA1, GGA1, GLG1, GLYAT, GLYR1, GNAS, GOLPH3, GRB2,
GREB1, GSE1, H2AZ2, HADHA, HAT1, HAUS8, HBA1, HBG1, HEATR1, HECTD1, HERC4, HIBADH, HIPK3, HM13, HMGCS1, HNRNPLL, HP1BP3, HPRT1, HSDL2, HSPA9, HSPG2, ICMT, IGF2BP3, IGFBP4, IMMP2L,
INIP, INTS10, INTS7, IP6K1, IQGAP2, ITFG1, JMJD1C, KCNH2, KCNJ14, KCNK1, KCNQ5, KDELR1, KDM2B, KDM6A, KIAA1958, KIF2A, KMT2E, KPNA1, KRI1, LARS2, LASP1, LEMD3, LMBRD1, LMLN, LMO2,
LRPAP1, LRRC4B, LTAP1, LTBP1, LTN1, LUZP1, LYPLAL1, MACF1, MAD1L1, MAML2, MAP3K20, MAPK6, MARCHF3, MBTD1, MBTPS2, MCM8, MDN1, MED13, MED4, MGA, MGAT5, MICAL2, MIGA2, MMAB, MORN1,
MRPL4, MRPS35, MTDH, MTMR3, MTPN, MTRES1, MUSK, MXD1, MYCBP2, MYO18B, MYO3B, MYO9A, NAE1, NALF1, NAMPT, NCKAP1, NCOA3, NCOA4, NEDD4, NEDD4L, NEK4, NF1, NFATC3, NLK, NR2F2,
NUCB2, NUMA1, NUP133, OSBPL6, P2RX1, PABPC4, PARD3B, PARP4, PCBP2, PCSK6, PDIA6, PEDS1, PHACTR2, PHF19, PHF21A, PHKB, PI4KA, PI4KB, PIGL, PLEC, PLEKHA5, PLSCR1, POLK, POLR2A, PPARGC1B,
PPFIA1, PPIP5K2, PPP1R14B, PPP1R9B, PPP3CA, PRC1, PRIM1, PRKAR2B, PRKCA, PRP4K, PRR11, PRR12, PRR16, PRRC2B, PRRC2C, PSMB2, PSMB3, PSMD13, PTPN12, PTPN7, PXDN, QKI, RAB3IP, RAB5A, RABEP1,
RAC2, RAI14, RAPGEF1, RBFOX2, RBM10, RBM26, RBM5, RBMX, RC3H2, RCSD1, RDX, RESF1, RHAG, RHD, RHOBTB3, RHOG, RIOK3, RNF111, RNF138, RNF19A, RNF24, ROBO2, RORA, RPF2, RPL11,
RPL14, RPL18, RPL31, RPL32, RPRD2, RPS18, RPS19, RPS21, RPS6KA5, RPSA, RREB1, RTN4, RUNX1, RUNX2, RUSF1, SAE1, SAMD4A, SAMD8, SCAND3, SCAP, SCMH1, SCYL1, SEC22C, SENP5, SENP6,
SETDB1, SF3B1, SFPQ, SHLD2, SHPRH, SLC12A2, SLC19A1, SLC25A12, SLC25A16, SLC25A2, SLC25A37, SLC27A2, SLC2A13, SLC30A9, SLC38A10, SLCO2B1, SMARCC1, SNRK, SNRNP40, SNX9, SORT1, SPATS2, SPG11, SPIRE1, SRPK2,
SRSF4, ST3GAL2, ST6GAL1, STAT5B, STAU1, STK40, STON2, STRBP, STXBP5, TAF12, TANC2, TANGO2, TAOK3, TASP1, TBC1D5, TCOF1, TEX2, TFDP2, THADA, TLK1, TLN1, TMED5, TMEM131L, TMEM165, TMEM168,
TMEM192, TMEM41B, TMEM94, TMOD1, TMX4, TNKS, TOP1, TOPBP1, TOR1AIP1, TOR1AIP2, TP53, TRAK2, TRAPPC10, TRAPPC3, TRIM24, TRIM33, TRIM44, TRPM7, TTC17, TTC28, TTL, TUT4, TXNDC12, UAP1, UBAC2,
UBE2D3, UBE2E1, UBE2L3, UBE3D, UBR3, UBR5, UFD1, UNC13D, USP54, USP6NL, UTP20, UVRAG, VAPA, VIM, VPS13B, VPS41, WDPCP, WDR33, WDR4, WDSUB1, WIPF3, WT1, XPO5, XPO7, XPOT,
XRCC6, YDJC, YY1, ZC3H6, ZCCHC7, ZDHHC14, ZDHHC17, ZEB2, ZER1, ZFAND6, ZFC3H1, ZFP36L2, ZGRF1, ZKSCAN1, ZMYM4, ZMYND8, ZNF160, ZNF175, ZNF217, ZNF431, ZNF521, ZNF609, ZNF638, ZNF644, ZNF846

Down-regulated or lower (499):
UBE2K, PRKAR1B, NUP98, SERF2, KAT6A, TOMM70, MAPKAP1, ABCB10, MAGT1, SNX25, MRPS18B, ANKRD10, TRPC4AP, XPR1, HOOK2, ZFAND3, SLC20A1, HERC1, ST8SIA6, SYAP1, TRIM5, ADGRL1, NFIA, MAPK1, HSPA5,
RPL15, AREL1, CA8, TRNAU1AP, FBXW7, SMYD3, SLC38A1, PRDX5, ZYG11B, ADAM17, SLC39A11, CRKL, DYNLL1, TET1, LBR, WDR43, CMTM4, S100PBP, ESYT2, CSE1L, CREM, MYB, SSBP2, QRICH1, PDE8A,
GABPB2, RNF38, USP47, HIC2, SRRM1, RELN, TCF12, HSP90AB1, DIAPH3, ECD, AVL9, MSI2, ELOVL5, TM9SF2, TRMU, RBL1, MED13L, ZC3HAV1, FNDC3B, RBBP5, SOS1, ANK1, RSRC1, PTPRC, ELP6,
BAZ2B, SREBF2, KCTD20, CHMP4B, HSPB1, AGPAT5, MPC1, HELB, VDAC1, YARS1, VDAC2, CYRIB, VMP1, EIF4B, FASTKD1, MARCHF7, NDUFS5, LDHA, THOP1, AHI1, CANX, PDXDC1, BAZ2A, ZNF83, TXNIP,
GPATCH4, POLA1, PITPNB, PRAME, DNPEP, SLC2A3, TIMP1, SLC1A5, TBC1D31, LDHB, CSNK2A2, MRPL3, TCEA1, AGO3, SFTPA2, HNRNPU, SERBP1, PEX3, N4BP2L2, TRAPPC9, BCOR, TBCE, CREB3L2, TGFBR3, RBPJ,
CNTNAP2, ATP1A4, GMDS, MVD, PPP1R21, NOLC1, MYO19, CDK6, FRS2, RSRC2, USP34, HGS, DAD1, SMCHD1, LATS1, PCGF3, CCDC12, PTGES3, LONP2, DDX17, IQSEC2, ZFPM2, SCAF8, TCP1, TBC1D22A,
TXNRD1, SMC5, MARK3, KRIT1, SMARCA4, FBXW11, TMEM245, RFC4, PDIA4, GNGT1, MGRN1, OSBPL3, ETF1, TCF3, THAP4, RAP1B, ATXN2, EIF2S2, ZFYVE9, SLC44A5, SYNCRIP, PAIP2, STAT3, CAB39, ARHGAP21,
TPST2, IGF2BP2, EIF3M, EPRS1, KIF1B, KPNA6, WWP1, SET, SLC10A7, NPM1, SUPT3H, SLC6A6, NUMB, ENO1, RPN2, ZFYVE28, AP2B1, DEAF1, TNIK, HBG2, HUWE1, KMT2A, DGKH, ASCC3, MMS19,
PTBP1, POLR3A, TRAK1, GATD1, TNRC6A, PRPF38B, CCT3, RBM15, AIG1, MELK, SZRD1, PSME4, CEP85, ADIPOR2, FOXN2, CBFA2T2, VCL, TIMM23, TMEM120B, TUSC3, GFPT1, FTO, CMBL, SPAG9, VRK2,
CTNNB1, DNASE2, CHPT1, HDLBP, GRB10, ATP2A2, RNF115, ATP11A, ARFGEF1, MRPL13, SBNO1, SLC25A1, HMGXB4, CEP128, CDC14A, RHEB, AK1, C2CD3, RBM20, RICTOR, RRAS2, STRN, NUP107, PTPRJ, ZNF124,
ADARB1, MOB3A, CHCHD2, FAM168B, DGCR8, HDAC1, KPNB1, EIF3I, SMURF1, ALDH1A2, MIB1, ZFX, SCARB1, RANBP9, RPL4, FAM13A, NBAS, GART, RIC8B, PA2G4, PIK3CB, MTHFR, NUP214, ERBIN, EIF1,
ABCC4, TPR, ATF6, UBTF, GPATCH8, PPARD, PHTF2, PAXBP1, SLC2A1, ZNF146, ITGA2B, POLR1A, DHDDS, IARS1, SPRED2, DENND4A, WWOX, ADGRV1, MLLT10, NAA25, RFX7, NUSAP1, PAIP1, POTEF, OGDH,
TPGS2, PRKDC, TMOD3, TMEM273, WDR44, CNOT10, NRIP1, HEATR5B, AFF1, SETX, ELL, HIF1A, ITFG2, MECR, R3HDM2, EIPR1, RPAP1, ATP6V0A1, WDFY1, RNF216, DNAJC10, TAF1D, ESYT1, NR6A1, ARID3A,
LRP12, CTNNA1, MBOAT7, ABHD3, CALR, PSMD5, GSR, KAT6B, GDI2, GSTO1, LARP1, MTOR, ST3GAL1, SSX2IP, ASF1B, GAPDH, ELP4, DCP1A, PCDH9, GOLGA3, TBK1, ETFA, RAD23A, DCAF1, DOCK8,
DNAJC3, MAP1B, ELOVL6, NLN, EIF4G3, SMIM44, TBC1D4, ANKRD11, DDI2, MEIS2, ANTXR2, NBEAL1, NOP58, RPS5, SEC31A, PPM1F, SRGN, KHSRP, GBE1, RBM19, PITRM1, SYNJ2, PTK2, UBAP2, GLO1,
PCMT1, ZNF274, LARP4, USP15, LARS1, STIM1, CUL5, RTN3, SNX3, CASS4, KLHL22, SSH2, POLR1B, DNAJC5, RFWD3, NDUFA10, SIK3, GCLM, ORC3, CD151, CALU, MCU, FANCI, FAF1, ZNF280B,
GALNT5, CYB5R4, CASK, ANKRD27, CEP290, TMEM50B, NAPG, RAD51B, KIF13A, SKIC3, IPO7, ANKS6, EPHB6, TADA3, RCC1, MORF4L1, TMEM181, VKORC1L1, IPMK, PSMA1, NT5C2, GNPDA1, STK24, KYAT1, CCNL2,
RPS3, USP33, PKN2, ERP44, CMSS1, PRDX2, TFCP2, PSME3IP1, DDX46, PRKCB, NDFIP1, DNAJC11, CBX5, PEAK1, NUDCD3, RNGTT, ADAM10, KDM3B, AKAP9, HBS1L, PPM1G, ECPAS, NMU, KCTD11, SLC30A6,
PIAS1, EML4, ZNF496, IMMP1L, USP42, H3-3B, TOP2A, EIF2S3, POU2F1, SND1, SEH1L, EXOC6, RERE, DENND1A, BRI3BP, GSTCD, PPA1, USP48, HCFC1, SIL1, ABI1, MAZ, CEP85L, ATP2A3, RNF34,
VAC14, CCT4, KDM4B, DLGAP3, ABCA7, TAF15, SEC63, GNB1, USP8, VTI1A, DHX57, RBM28, NCAM2, IPO9, RPL12, MLXIP, CDYL, RHOH, PTCD3, LARP4B, FDPS, TNFRSF1B, TENT2, MYO1D
